# AC-82-PZ00_0.1uM

Organism: Homo sapiens
Source: Harmonizome dataset NIBR DRUG-seq U2OS MoA Box Gene Expression Profiles
Set type: drug perturbation
Association: gene-drug perturbation associations by differential expression of gene following drug perturbation
Measurement: gene expression by RNA-seq

Dose=0.1uM, 1,2,3,4,8,9,10,11-Octahydro-[1,4]diazepino[6,7,1-jk]carbazole, 5-HT2C Agonists;HTR2C agonist targeting HTR2C (Novartis, 6604933)

Increased expression (2):
VAPA, SYNGAP1

Link: https://pubchem.ncbi.nlm.nih.gov/compound/6604933
